Organism: Homo sapiens
Source: Harmonizome dataset Tahoe Therapeutics Tahoe 100M Perturbation Atlas
Set type: drug perturbation
Association: gene-drug perturbation associations by differential expression of gene following drug perturbation
Measurement: gene expression by RNA-seq

Increased expression (100):
EFNA5, HSP90B1, HSPA5, DST, CDH11, GPRC5A, CRIM1, MDM2, SAMD4A, CXCL8, NPM1, SMOC1, IGFBP3, FLNB, EEF2, NEK7, OGA, TRIO, VCL, BZW1, KYNU, HSP90AB1, INTS6, ANXA1, PDIA6,
LDHA, RPL3, COL8A1, LIMCH1, SPTBN1, WDR43, HSPA8, APLP2, CNOT1, ELL2, ASPH, HUWE1, CTSC, EEF1A1, PDIA4, NCKAP1, PDGFA, EPB41L3, MSN, SRGAP1, RTN4, TMED2, RUNX1, SFPQ, ATP13A3,
HYOU1, COL4A6, TGFBR1, RBMS2, ZSWIM6, DYNC1H1, RLIM, MAML3, HYCC1, CDC73, USP53, SPTAN1, CTIF, DDX3Y, EIF4B, TAF1D, TEAD1, RNF145, PUM2, PSME4, USP9X, OGT, BPNT2, ERRFI1, ANKRD11,
SPOPL, KDM6A, NUP58, BCAR3, MBD5, CAMSAP2, COG5, CUL3, PLCB4, ZC3H11A, HELZ, EIF4G2, PABPC1, EZR, PTEN, RBM33, TNFRSF10B, CLU, UBR5, RPH3AL, CSNK1A1, YWHAE, NBAS, TSC22D2, CASC3

Decreased expression (100):
CD55, PDE4D, VIM, TPT1, TMSB10, COL5A2, CYP1B1, RPLP1, RPS6, NALF1, RPL35A, FN1, RPS24, HSP90AA1, P3H2, SLC7A2, WARS1, PTMA, PDE3A, RPL37A, RPS8, ZC3HAV1, IFIH1, FTL, DPP10,
SEMA3A, RPL31, RPL36A, S100A6, SLC39A8, RPS19, HLA-B, RPLP0, IFIT3, PITPNC1, SOX4, RPL9, CDH13, RPS12, BASP1, RPL26, NUCKS1, RPL34, RPL12, RPS21, HLA-A, B2M, RPS23, RPL7A, ATP2B1,
ESYT2, FNDC3A, RPL37, CTSL, GNAS, RPL38, RPS14, RPLP2, TM4SF1, RPL19, IL6, PTPN12, LSAMP, SMYD3, LMNA, MAP7, PLCB1, RBMS3, PRSS23, RPS16, RPL11, TTC28, RPS27, TNFAIP3, RPS29,
DHRSX, RPS27A, ERC2, OASL, PRKD3, RPS13, BMERB1, RPS25, WSB1, INHBA, S100A10, ZEB2, RPS3, DGKD, RPL36, NBEAL1, PTGR1, ENO1, RPS17, KPNB1, RIGI, RPL35, TENM3, PLEKHA5, SLC25A37

Set: Gefitinib_NCI-H460
Gefitinib perturbation in NCI-H460 cell line (Tahoe Therapeutics)
